# BRD-A43155244_-666_HA1E_6.0_h_10.0_um

Organism: Homo sapiens
Source: Harmonizome dataset LINCS L1000 CMAP Signatures of Differentially Expressed Genes for Small Molecules
Set type: small molecule perturbation
Association: gene-small molecule associations by differential expression of gene following small molecule perturbation
Measurement: gene expression by L1000 assay

Increased expression (137):
- TRD (T cell receptor delta locus)
- EGR1 (early growth response 1)
- ZBED2 (zinc finger BED-type containing 2)
- RHOB (ras homolog family member B)
- ZFP36 (ZFP36 zinc finger CCCH-type)
- SHB (SH2 domain containing adaptor protein B)
- LCK (LCK proto-oncogene, Src family tyrosine kinase)
- ODC1 (ornithine decarboxylase 1)
- C3 (complement C3)
- PDGFRA (platelet derived growth factor receptor alpha)
- TWF1 (twinfilin actin binding protein 1)
- TRDV3 (T cell receptor delta variable 3)
- TSPAN7 (tetraspanin 7)
- TRBC1 (T cell receptor beta constant 1)
- HERPUD1 (homocysteine inducible ER protein with ubiquitin like domain 1)
- RUBCNL (rubicon like autophagy enhancer)
- ZNF544 (zinc finger protein 544)
- HSPA6 (heat shock protein family A (Hsp70) member 6)
- HMOX1 (heme oxygenase 1)
- CTH (cystathionine gamma-lyase)
- GADD45B (growth arrest and DNA damage inducible beta)
- LOC100505650
- TRIB1 (tribbles pseudokinase 1)
- CHI3L1 (chitinase 3 like 1)
- PMAIP1 (phorbol-12-myristate-13-acetate-induced protein 1)
- RGS2 (regulator of G protein signaling 2)
- GATA2 (GATA binding protein 2)
- S100A8 (S100 calcium binding protein A8)
- COL3A1 (collagen type III alpha 1 chain)
- HSPH1 (heat shock protein family H (Hsp110) member 1)
- MAN1A1 (mannosidase alpha class 1A member 1)
- JUNB (JunB proto-oncogene, AP-1 transcription factor subunit)
- WARS1 (tryptophanyl-tRNA synthetase 1)
- CP (ceruloplasmin)
- IDO1 (indoleamine 2,3-dioxygenase 1)
- ASS1 (argininosuccinate synthase 1)
- GUSBP11 (GUSB pseudogene 11)
- HLA-DQA1 (major histocompatibility complex, class II, DQ alpha 1)
- CHAC1 (ChaC glutathione specific gamma-glutamylcyclotransferase 1)
- PEG3 (paternally expressed 3)
- CD200 (CD200 molecule)
- KRT23 (keratin 23)
- FOS (Fos proto-oncogene, AP-1 transcription factor subunit)
- ZNF586 (zinc finger protein 586)
- FGL2 (fibrinogen like 2)
- IL1R1 (interleukin 1 receptor type 1)
- POU2AF1 (POU class 2 homeobox associating factor 1)
- IGLL3P (immunoglobulin lambda like polypeptide 3, pseudogene)
- VAMP1 (vesicle associated membrane protein 1)
- CA2 (carbonic anhydrase 2)
- BLNK (B cell linker)
- DIPK1A (divergent protein kinase domain 1A)
- SAT1 (spermidine/spermine N1-acetyltransferase 1)
- DUSP1 (dual specificity phosphatase 1)
- H2AC6 (H2A clustered histone 6)
- BTG3 (BTG anti-proliferation factor 3)
- IER5 (immediate early response 5)
- AMIGO2 (adhesion molecule with Ig like domain 2)
- DUSP6 (dual specificity phosphatase 6)
- ENOPH1 (enolase-phosphatase 1)
- CCNG2 (cyclin G2)
- SERPINF1 (serpin family F member 1)
- LGALS3 (galectin 3)
- XIST (X inactive specific transcript)
- DNAJB1 (DnaJ heat shock protein family (Hsp40) member B1)
- XCL1 (X-C motif chemokine ligand 1)
- HSPA1A (heat shock protein family A (Hsp70) member 1A)
- CDC50B (cell division cycle 50 P4-ATPase accessory subunit B)
- LYZ (lysozyme)
- SLC38A2 (solute carrier family 38 member 2)
- KCTD14 (potassium channel tetramerization domain containing 14)
- CLU (clusterin)
- MMP9 (matrix metallopeptidase 9)
- PARP8 (poly(ADP-ribose) polymerase family member 8)
- PERP (p53 apoptosis effector related to PMP22)
- TRIM36 (tripartite motif containing 36)
- SLC38A1 (solute carrier family 38 member 1)
- FTH1 (ferritin heavy chain 1)
- ATF3 (activating transcription factor 3)
- ESR1 (estrogen receptor 1)
- CXCL9 (C-X-C motif chemokine ligand 9)
- SCGB1D2 (secretoglobin family 1D member 2)
- MMP1 (matrix metallopeptidase 1)
- FILIP1L (filamin A interacting protein 1 like)
- BTG2 (BTG anti-proliferation factor 2)
- GNLY (granulysin)
- SERPINA1 (serpin family A member 1)
- IGHM (immunoglobulin heavy constant mu)
- ADIRF (adipogenesis regulatory factor)
- LPAR6 (lysophosphatidic acid receptor 6)
- VSNL1 (visinin like 1)
- EGLN3 (egl-9 family hypoxia inducible factor 3)
- IGFBP5 (insulin like growth factor binding protein 5)
- PCK1 (phosphoenolpyruvate carboxykinase 1)
- EPAS1 (endothelial PAS domain protein 1)
- CRABP1 (cellular retinoic acid binding protein 1)
- NR4A2 (nuclear receptor subfamily 4 group A member 2)
- ID4 (inhibitor of DNA binding 4)
- ARID5B (AT-rich interaction domain 5B)
- CPE (carboxypeptidase E)
- CAV1 (caveolin 1)
- DDIT4 (DNA damage inducible transcript 4)
- ZNF589 (zinc finger protein 589)
- HHEX (hematopoietically expressed homeobox)
- HES1 (hes family bHLH transcription factor 1)
- DEPP1 (DEPP autophagy regulator 1)
- BAMBI (BMP and activin membrane bound inhibitor)
- VEGFA (vascular endothelial growth factor A)
- RGS10 (regulator of G protein signaling 10)
- ZNF331 (zinc finger protein 331)
- JCHAIN (joining chain of multimeric IgA and IgM)
- 1060P11.3
- CAMK2N1 (calcium/calmodulin dependent protein kinase II inhibitor 1)
- COL1A2 (collagen type I alpha 2 chain)
- INSIG1 (insulin induced gene 1)
- H2BC8 (H2B clustered histone 8)
- H1-2 (H1.2 linker histone, cluster member)
- H2BC12L (H2B clustered histone 12 like)
- CEBPB (CCAAT enhancer binding protein beta)
- DUSP2 (dual specificity phosphatase 2)
- TFRC (transferrin receptor)
- SPARCL1 (SPARC like 1)
- OSR2 (odd-skipped related transciption factor 2)
- CPM (carboxypeptidase M)
- IGKV4-1 (immunoglobulin kappa variable 4-1)
- APOC1 (apolipoprotein C1)
- CCNA1 (cyclin A1)
- CD8A (CD8 subunit alpha)
- SERPING1 (serpin family G member 1)
- HOXD1 (homeobox D1)
- ITM2A (integral membrane protein 2A)
- IGL (immunoglobulin lambda locus)
- RGCC (regulator of cell cycle)
- CCND2 (cyclin D2)
- CXCL10 (C-X-C motif chemokine ligand 10)
- HLA-DQB1 (major histocompatibility complex, class II, DQ beta 1)
- H2BC12 (H2B clustered histone 12)

Decreased expression (67):
- RHOBTB3 (Rho related BTB domain containing 3)
- RCN1 (reticulocalbin 1)
- PRKCA (protein kinase C alpha)
- LOX (lysyl oxidase)
- SLC26A2 (solute carrier family 26 member 2)
- JADE2 (jade family PHD finger 2)
- ALCAM (activated leukocyte cell adhesion molecule)
- MARCKS (myristoylated alanine rich protein kinase C substrate)
- ITGBL1 (integrin subunit beta like 1)
- MAP4K4 (mitogen-activated protein kinase kinase kinase kinase 4)
- KANK2 (KN motif and ankyrin repeat domains 2)
- BST2 (bone marrow stromal cell antigen 2)
- CHSY1 (chondroitin sulfate synthase 1)
- CLIP2 (CAP-Gly domain containing linker protein 2)
- CDH2 (cadherin 2)
- STXBP1 (syntaxin binding protein 1)
- NOTCH2 (notch receptor 2)
- PTGES (prostaglandin E synthase)
- BLTP2 (bridge-like lipid transfer protein family member 2)
- GSTP1 (glutathione S-transferase pi 1)
- ECPAS (Ecm29 proteasome adaptor and scaffold)
- TACC3 (transforming acidic coiled-coil containing protein 3)
- CBR3 (carbonyl reductase 3)
- OXTR (oxytocin receptor)
- LTBP3 (latent transforming growth factor beta binding protein 3)
- ANXA6 (annexin A6)
- LAGE3 (L antigen family member 3)
- PIP4K2B (phosphatidylinositol-5-phosphate 4-kinase type 2 beta)
- SLC39A4 (solute carrier family 39 member 4)
- AKT3 (AKT serine/threonine kinase 3)
- MSRB2 (methionine sulfoxide reductase B2)
- HOXC6 (homeobox C6)
- FOLR1 (folate receptor alpha)
- ZBTB20 (zinc finger and BTB domain containing 20)
- TATDN2 (TatD DNase domain containing 2)
- DLC1 (DLC1 Rho GTPase activating protein)
- SUV39H1 (SUV39H1 histone lysine methyltransferase)
- CD59 (CD59 molecule (CD59 blood group))
- AREG (amphiregulin)
- DMBT1 (deleted in malignant brain tumors 1)
- SORBS3 (sorbin and SH3 domain containing 3)
- SPRR1A (small proline rich protein 1A)
- DKK1 (dickkopf Wnt signaling pathway inhibitor 1)
- BDH1 (3-hydroxybutyrate dehydrogenase 1)
- ZCCHC24 (zinc finger CCHC-type containing 24)
- BIN1 (bridging integrator 1)
- HOXA10 (homeobox A10)
- MAGED1 (MAGE family member D1)
- NUP62 (nucleoporin 62)
- HOXC10 (homeobox C10)
- ZBTB18 (zinc finger and BTB domain containing 18)
- TTC3 (tetratricopeptide repeat domain 3)
- ACTN1 (actinin alpha 1)
- CYTH1 (cytohesin 1)
- IGF1R (insulin like growth factor 1 receptor)
- FLNA (filamin A)
- SLC5A6 (solute carrier family 5 member 6)
- CYFIP2 (cytoplasmic FMR1 interacting protein 2)
- MACF1 (microtubule actin crosslinking factor 1)
- EMP3 (epithelial membrane protein 3 (MAM blood group))
- SMAD3 (SMAD family member 3)
- LAMC1 (laminin subunit gamma 1)
- MAP1B (microtubule associated protein 1B)
- SLIT2 (slit guidance ligand 2)
- TCN1 (transcobalamin 1)
- TGFBR2 (transforming growth factor beta receptor 2)
- CCNF (cyclin F)
